Gene list: CPC016 A549 6H-strophantine octahydrate-10.0
Species: Homo sapiens
Database: Enrichr library LINCS L1000 Chem Pert
Set type: genes differentially expressed after treatment with a drug or compound
Resource: https://clue.io/

Up-regulated or higher (124):
- ABCA5 (ATP binding cassette subfamily A member 5)
- ABCD3 (ATP binding cassette subfamily D member 3)
- ADAMTS7 (ADAM metallopeptidase with thrombospondin type 1 motif 7)
- ADGRE5 (adhesion G protein-coupled receptor E5)
- ADRA2A (adrenoceptor alpha 2A)
- ADRA2B (adrenoceptor alpha 2B)
- AK2 (adenylate kinase 2)
- AKIRIN2-AS1
- AKR1A1 (aldo-keto reductase family 1 member A1)
- AKR1B1 (aldo-keto reductase family 1 member B)
- ALX3 (ALX homeobox 3)
- AMDHD2 (amidohydrolase domain containing 2)
- ANGPTL2 (angiopoietin like 2)
- ANKRD10 (ankyrin repeat domain 10)
- APOC4 (apolipoprotein C4)
- AQP1 (aquaporin 1 (Colton blood group))
- ARHGAP33 (Rho GTPase activating protein 33)
- ARHGAP35 (Rho GTPase activating protein 35)
- ARID5B (AT-rich interaction domain 5B)
- ATP11A (ATPase phospholipid transporting 11A)
- ATP1A1 (ATPase Na+/K+ transporting subunit alpha 1)
- ATP2C1 (ATPase secretory pathway Ca2+ transporting 1)
- ATP5F1D (ATP synthase F1 subunit delta)
- ATXN2L (ataxin 2 like)
- AURKA (aurora kinase A)
- BATF (basic leucine zipper ATF-like transcription factor)
- BBX (BBX high mobility group box domain containing)
- BCLAF1 (BCL2 associated transcription factor 1)
- BRCA2 (BRCA2 DNA repair associated)
- BTBD3 (BTB domain containing 3)
- C11orf71 (chromosome 11 open reading frame 71)
- CA4 (carbonic anhydrase 4)
- CACNG4 (calcium voltage-gated channel auxiliary subunit gamma 4)
- CACNG5 (calcium voltage-gated channel auxiliary subunit gamma 5)
- CALU (calumenin)
- CAPN10 (calpain 10)
- CARMIL1 (capping protein regulator and myosin 1 linker 1)
- CCDC59 (coiled-coil domain containing 59)
- CCDC81 (coiled-coil domain containing 81)
- CCNC (cyclin C)
- CCR9 (C-C motif chemokine receptor 9)
- CD44 (CD44 molecule (IN blood group))
- CENPF (centromere protein F)
- CEP72 (centrosomal protein 72)
- CETN1 (centrin 1)
- CHD8 (chromodomain helicase DNA binding protein 8)
- CHML (CHM like Rab escort protein)
- CHRNA9 (cholinergic receptor nicotinic alpha 9 subunit)
- CIB2 (calcium and integrin binding family member 2)
- CLDN7 (claudin 7)
- CNOT6 (CCR4-NOT transcription complex subunit 6)
- COL1A1 (collagen type I alpha 1 chain)
- CRIPT (CXXC repeat containing interactor of PDZ3 domain)
- CSNK2A1 (casein kinase 2 alpha 1)
- DEPDC1 (DEP domain containing 1)
- DHRS12 (dehydrogenase/reductase 12)
- DPM2 (dolichyl-phosphate mannosyltransferase subunit 2, regulatory)
- DSG2 (desmoglein 2)
- EAF2 (ELL associated factor 2)
- ECH1 (enoyl-CoA hydratase 1)
- EDEM3 (ER degradation enhancing alpha-mannosidase like protein 3)
- ELAC2 (elaC ribonuclease Z 2)
- EMC7 (ER membrane protein complex subunit 7)
- EN1 (engrailed homeobox 1)
- ESR1 (estrogen receptor 1)
- FAIM (Fas apoptotic inhibitory molecule)
- FAM149B1 (family with sequence similarity 149 member B1)
- FBXL12 (F-box and leucine rich repeat protein 12)
- FMO2 (flavin containing dimethylaniline monoxygenase 2)
- FPGS (folylpolyglutamate synthase)
- GFAP (glial fibrillary acidic protein)
- GJB5 (gap junction protein beta 5)
- GJD2 (gap junction protein delta 2)
- GLP2R (glucagon like peptide 2 receptor)
- GPR107 (G protein-coupled receptor 107)
- GRM5 (glutamate metabotropic receptor 5)
- H4C4 (H4 clustered histone 4)
- HCG4B (HLA complex group 4B)
- HDAC6 (histone deacetylase 6)
- HEMK1 (HemK methyltransferase 1, mitochondrial release factors N(5)-glutamine)
- HNF4G (hepatocyte nuclear factor 4 gamma)
- HNRNPAB (heterogeneous nuclear ribonucleoprotein A/B)
- HNRNPDL (heterogeneous nuclear ribonucleoprotein D like)
- HOMER2 (homer scaffold protein 2)
- HOXA1 (homeobox A1)
- IFNA2 (interferon alpha 2)
- JPT2 (Jupiter microtubule associated homolog 2)
- KCNK1 (potassium two pore domain channel subfamily K member 1)
- KIF2C (kinesin family member 2C)
- KNL1 (kinetochore scaffold 1)
- KSR1 (kinase suppressor of ras 1)
- LAP3 (leucine aminopeptidase 3)
- LIMCH1 (LIM and calponin homology domains 1)
- MYOZ2 (myozenin 2)
- NABP1 (nucleic acid binding protein 1)
- NAXD (NAD(P)HX dehydratase)
- NOP14-AS1 (NOP14 antisense RNA 1)
- NOS3 (nitric oxide synthase 3)
- NOTCH1 (notch receptor 1)
- NPTN (neuroplastin)
- NRSN2 (neurensin 2)
- NUSAP1 (nucleolar and spindle associated protein 1)
- PHKB (phosphorylase kinase regulatory subunit beta)
- PKP3 (plakophilin 3)
- PPP1CA (protein phosphatase 1 catalytic subunit alpha)
- PRCP (prolylcarboxypeptidase)
- PRKAG2 (protein kinase AMP-activated non-catalytic subunit gamma 2)
- PWP1 (PWP1 homolog, endonuclein)
- RAD50 (RAD50 double strand break repair protein)
- RBPMS (RNA binding protein, mRNA processing factor)
- REG1CP (regenerating family member 1 gamma, pseudogene)
- RNGTT (RNA guanylyltransferase and 5'-phosphatase)
- SH3BP5 (SH3 domain binding protein 5)
- SLC5A6 (solute carrier family 5 member 6)
- SMYD3 (SET and MYND domain containing 3)
- SOX4 (SRY-box transcription factor 4)
- SYK (spleen associated tyrosine kinase)
- TAF1A (TATA-box binding protein associated factor, RNA polymerase I subunit A)
- TBC1D1 (TBC1 domain family member 1)
- TRIM13 (tripartite motif containing 13)
- UBQLN2 (ubiquilin 2)
- UTP14A (UTP14A small subunit processome component)
- WFDC8 (WAP four-disulfide core domain 8)
- XBP1 (X-box binding protein 1)

Down-regulated or lower (62):
- H2BC8 (H2B clustered histone 8)
- SPINK2 (serine peptidase inhibitor Kazal type 2)
- HAND2 (heart and neural crest derivatives expressed 2)
- PHGDH (phosphoglycerate dehydrogenase)
- AUP1 (AUP1 lipid droplet regulating VLDL assembly factor)
- LILRB3 (leukocyte immunoglobulin like receptor B3)
- STK17A (serine/threonine kinase 17a)
- MELK (maternal embryonic leucine zipper kinase)
- SLC38A6 (solute carrier family 38 member 6)
- PFKL (phosphofructokinase, liver type)
- CANT1 (calcium activated nucleotidase 1)
- NRG1 (neuregulin 1)
- GNRHR (gonadotropin releasing hormone receptor)
- IGHM (immunoglobulin heavy constant mu)
- PPP1R15A (protein phosphatase 1 regulatory subunit 15A)
- PDK3 (pyruvate dehydrogenase kinase 3)
- PLXNA1 (plexin A1)
- SIKE1 (suppressor of IKBKE 1)
- AKAP13 (A-kinase anchoring protein 13)
- ANK1 (ankyrin 1)
- XPNPEP3 (X-prolyl aminopeptidase 3)
- JMJD7 (jumonji domain containing 7)
- CORO1A (coronin 1A)
- IL1B (interleukin 1 beta)
- THRA (thyroid hormone receptor alpha)
- NREP (neuronal regeneration related protein)
- PNLIPRP1 (pancreatic lipase related protein 1)
- CENPN (centromere protein N)
- SRC (SRC proto-oncogene, non-receptor tyrosine kinase)
- FAM182B (family with sequence similarity 182 member B)
- HSPH1 (heat shock protein family H (Hsp110) member 1)
- ICAM3 (intercellular adhesion molecule 3)
- IL27RA (interleukin 27 receptor subunit alpha)
- WASHC4 (WASH complex subunit 4)
- BRD3OS (BRD3 opposite strand)
- KAZN (kazrin, periplakin interacting protein)
- ITSN1 (intersectin 1)
- MACF1 (microtubule actin crosslinking factor 1)
- LPGAT1 (lysophosphatidylglycerol acyltransferase 1)
- CRY2 (cryptochrome circadian regulator 2)
- EML3 (EMAP like 3)
- TRIB3 (tribbles pseudokinase 3)
- DYNLL1 (dynein light chain LC8-type 1)
- LHX1 (LIM homeobox 1)
- SOD2 (superoxide dismutase 2)
- MTMR7 (myotubularin related protein 7)
- CYP2E1 (cytochrome P450 family 2 subfamily E member 1)
- TMEM109 (transmembrane protein 109)
- PSG3 (pregnancy specific beta-1-glycoprotein 3)
- CENPC (centromere protein C)
- CEP97 (centrosomal protein 97)
- TACC2 (transforming acidic coiled-coil containing protein 2)
- CD80 (CD80 molecule)
- BNC2 (basonuclin zinc finger protein 2)
- HFE (homeostatic iron regulator)
- PCLAF (PCNA clamp associated factor)
- BSPRY (B-box and SPRY domain containing)
- CCNK (cyclin K)
- ZNF586 (zinc finger protein 586)
- PLP1 (proteolipid protein 1)
- SSTR3 (somatostatin receptor 3)
- COX7A2 (cytochrome c oxidase subunit 7A2)
